Organism: Mus musculus
Source: BioGRID ORCS
Library: Mouse Tumor Suppressor Gene (TSG) targeted library (Elledge, 2021) (CRISPRn, knockout, Cas9)
Format: in vivo, positive and negative selection
Genes scored: 471
Analysis: EdgeR
Hit criterion: Score.3 (FDR) < 0.1
Study: Martin TD (2021), PMID 34529489

Hits (23):
- Naa25 (N(alpha)-acetyltransferase 25, NatB auxiliary subunit): Log2FC -5.51
- Npm1 (nucleophosmin 1): Log2FC -4.99
- Bap1 (Brca1 associated protein 1): Log2FC -4.55
- Mcm7 (minichromosome maintenance complex component 7): Log2FC -4.1
- Larp1 (La ribonucleoprotein 1, translational regulator): Log2FC -3.49
- Atm (ataxia telangiectasia mutated): Log2FC -3.37
- Prkra (protein kinase, interferon inducible double stranded RNA dependent activator): Log2FC -3.34
- Luc7l3 (LUC7-like 3 (S. cerevisiae)): Log2FC -2.95
- Ttk (Ttk protein kinase): Log2FC -2.8
- Eif3j1 (eukaryotic translation initiation factor 3, subunit J1): Log2FC -2.74
- Csde1 (cold shock domain containing E1, RNA binding): Log2FC -2.56
- Zmym4 (zinc finger, MYM-type 4): Log2FC -2.38
- Stk11 (serine/threonine kinase 11): Log2FC -2.38
- Usp9x (ubiquitin specific peptidase 9, X chromosome): Log2FC -2.36
- Suz12 (SUZ12 polycomb repressive complex 2 subunit): Log2FC -1.84
- Irf2 (interferon regulatory factor 2): Log2FC 0.666
- Gna13 (guanine nucleotide binding protein, alpha 13): Log2FC 1.81
- Cbfb (core binding factor beta): Log2FC 1.95
- Snrpn (small nuclear ribonucleoprotein N): Log2FC 2.18
- Irf2bp2 (interferon regulatory factor 2 binding protein 2): Log2FC 2.24
- Mbnl1 (muscleblind like splicing regulator 1): Log2FC 2.48
- Rasal2 (RAS protein activator like 2): Log2FC 2.76
- Kirrel1 (kirre like nephrin family adhesion molecule 1): Log2FC 3.56

Screen: Tumor cell survival in B16
Hit genes with a significant positive log2fc are enriched in a tumor population grown in WT (immunocompetent) hosts  upon KO.|Hit genes with a significant negative log2fc are depleted in a tumor population grown in WT (immunocompetent) hosts upon KO.
Cells: B16 (Melanoma Cell Line)
Setup: Implantation to Mouse Model
Phenotype: tumorigenicity
